Organism: Rattus norvegicus
Source: Enrichr library DrugMatrix
Set type: genes differentially expressed in rat or human cells and tissues after a compound
Resource: https://ntp.niehs.nih.gov/drugmatrix/

Up-regulated or higher (318):
Tmem256, Tpd52l2, Hadh, Mcrip2, Tprkb, Eif2s1, Cops4, Nrep, Hdip1, Mat2b, Ltv1, Ggh, Ltap1, Selenof, Acadvl, Rps11, Acsm2, Cox14, Rps17, Fbxo22, Rps6, Bud31, Gucy1b2, Mgmt, Eef1b2,
Col4a5, Defb1, Ibsp, Sec23b, Dcxr, Tbpl1, Rbbp6, Erlin1, Eif2s2, Rhoc, Atp5f1c, Gpx3, Bkgd, Rbbp7, Mmp14, Mdh2, Ivd, Scoc, Ankrd37, Rbis, G3bp2, Pgcka1, Rpsa, Psmc2, Emc2,
Usp5, Slc9a3, Tm9sf2, Pigo, Mrpl9, Bola1, Rnaset2, Actl6a, Mrpl32, Kgd4, Pef1, Acaa2, RGD1565157, LOC103690178, Hypk, Lage3, Wtap, Ubl3, Urod, Hdac6, C1galt1c1, Pop5, Psmb4, Rps15, Gbe1,
Use1, Atp5mf, Psma5, RGD1561181, Txndc15, Clcc1, Slc35b3, Atp6v1h, Rnf7, Gchfr, C18h18orf32, Ccdc126, Nap1l4, LOC690109, Sec11a, Ndfip1, Dnaja2, Tyrobp, Cryzl1, Commd6, Lamb1, Dnajc24, Cpt1a, Naxd, Fuca1,
Csgalnact2, Pacc1, Ciao2a, Tbca, Mrpl30, Mrps7, St3gal6, Mrps33, Arl6ip5, Mrps24, Cfap20, Prpf4b, Auh, Calml4, Tfam, Pdcd2, Cul3, Mrpl28, Ndufb11, Rpl32, Sod1, Ednra, Uso1, Pdcd6ip, Ran,
Jagn1, Tmed7, Gnpnat1, Washc3, Ppcs, Atp6v0e2, Acadl, Hspe1, Itpa, Lactb2, Ndufa3, Son, Dph3, Pc, Dlg1, Bdh2, Pitpnb, Cox18, Tmem14c, Immt, Cxcl12, Ddx27, Atp6v0b, Cmbl, Nae1,
Sf3b2, Clk4, Hspa8, Mrpl45, Hccs, RGD1563521, Coa4, Pfdn1, Ncbp1, Rbm18, Hbs1l, Yrdc, Nat8f3, Gclc, Mrpl46, Manf, Nifk, Nfe2l2, Rab11a, Mrpl41, Hsd17b10, Bbs2, Babam2, Selenow, Ndufa5,
Mpdu1, Glrx3, Timm21, Med21, Uqcc2, Cdc50a, Tbce, Brox, Ndufb8, Ldha, Snx5, Usp3, Tmem223, Snrnp27, Mrpl16, Psme1, Glul, Fahd2a, Pmpca, Inmt, Lyz2, Sar1b, Cmc1, Acat1, Usp33,
Slco1a8, Pah, Gstp1, Popdc2, Tgoln2, Wdr11, Naxe, Yipf1, Zfand6, Ptgds, Churc1, Bzw2, Fcgrt, L3hypdh, Mrps35, Gnmt, Etfb, Chordc1, B3galnt1, Rps10, Ankrd13c, Vamp5, Dram2, Rtcb, Fth1,
Rpl35a, Selenoh, Krt7, Psmb10, Ntmt1, Amfr, Tmem50a, Uxt, Ppie, Txndc12, Anxa1, Sert1, Eif4a1, Mrpl15, Ppil3, Rps20, Slc6a18, Msrb1, Pfdn5, Brk1, Lrpap1, Ctsf, Tceal8, Cstb, Lmbrd1,
Chchd3, Cnppd1, Psmd12, Plaat3, Rab5if, Tmem252, Emc3, Dcn, Polr2g, Ccl6, Rarres2, Clns1a, Txn1, Dnajc15, Fxyd2, As3mt, Lrrc42, S100a4, Cops9, Dpp7, Paxx, Psma6, Tmem126a, Cltrn, Cct2,
Zc3h15-ps3, Apoo, Stmn1, Alad, Atp5po, Cdc5l, Rps8, Gpx8, Ppa1, Rps19, Grpel1, Rbp1, Lsm14a, Memo1, Ppfia4, Ugp2, Atp5f1a, Ranbp9, Rps3a, Psmb7, Tmem147, Bnip3l, Mgst1, G0s2, Uba2,
Irak2, Timm10, Sertad1, Mrps23, Tagln2, Psmd4, Echdc2, Ldhal1, Mrpl53, Cox7b, Park7, Sat2, Nme2, Tmem208, Acadm, S100a16, Eif5, St3gal5

Down-regulated or lower (282):
Tpt1, Sgta, C1qbp, Copa, Prelid1, Lhpp, Slc3a2, Nedd4, Tspan3, Depp1, Rnasek, Rap1gap, Pabir1, Mdh1, Akr1a1, Igfbp5, Rtl8a, LOC685548, Ywhah, Bckdk, Grhpr, Umod, Calb1, Rheb, Haao,
Pgam1, Dio1, Hmga2, Txnip, Lamp2, Xylb, Gdi2, Oxa1l, Arl8b, Cyb5a, Tns1, Rnf5, Psmd11, Taldo1, Arf4, Prss8, Glb1, Eef2, Srrm2, Galnt11, Psmd13, Palm2akap2, Rpl10a, Enpep, Slc38a2,
Rab3ip, Idh3g, Odc1, Egln1, Tsc22d1, Xpo7, Nit1, Spp1, C20h6orf136, Psph, Glod5, Smpd1, Echs1, Myh9, Rin2, Ak3, Nlgn2, Gnb1, Rnf19a, Atp5mc1, Pgrmc1, Gsta3, Nptxr, Slc25a3, Mpst,
Med25, Adi1, Acss2, Tubb4b, Atp5mc2, Crym, Etnk1, Pgk1, Dynll1, Srsf5, Klk1b3, Id3, Pdia3, Pnrc2, Lamp1, Snx3, Hnrnpa1, Csde1, Thnsl2, Mgll, Ndufb10, G6pc1, Mxd4, Eps8l2, P4hb,
RGD1564906, Pecr, Stat3, Mrfap1, Rab11b, Fbp1, Anapc5, Herpud1, Bsg, Bri3, Atp5f1d, Ap2m1, Agxt2, Egf, Tacr1, Cxxc5, Sumo3, Col4a1, Npm1, Ccdc47, Hspa5, Gatm, Ppp1cc, Ca2, RT1-Da,
Acox1, Sod2, Adora3, Apoe, Clcnka, Ldhb, Trim28, Dpp4, Sft2d1, Akr7a3, Cyp4a8, Ethe1, Prodh2, Trappc10, Ctdsp1, Atp6ap2, Puf60, Spp2, Cbx6, Eps8, Map2k1, Dao, Nipsnap1, Rraga, Abhd17c,
Ttyh3, Copb2, Pyroxd2, Pck1, Dusp7, Ripk4, Stmp1, Sft2d2, Gsta2, H1f0, Cd63, Pcbp1, Copg1, Tmem51, Slc27a2, Atp6v1a, Slc25a10, Hrg, Calm3, Hoga1, Hipk1, Thada, Ppp1r1a, Copz1, Iah1,
Cyp2e1, Cryab, Cubn, Hnmt, Cndp1, Tpm4, Cox5a, Hao2, Rassf5, Acy1, Gadd45a, Anp32a, Isyna1, Ip6k1, Tln1, Lrp2, Slc22a2, Epcam, Ltbp4, Prph, Abhd14b, Coa5, Gstt3, Rack1, Sparc,
Rnf10, Prdx1, Slc19a1, Lgals3bp, Hmgn1, Cx3cl1, Comt, Anpep, Wdr1, Fmo1, Canx, Degs1, LOC120102456, Msmo1, Cycs, Tob2, Alas2, Mbd3, Hpn, Uqcrh, Smad5, Rpl39, Psmd2, Slc37a4, Tff3,
Slc3a1, Mtarc2, Ddc, Cth, Tst, Cox7a2l, Selenop, Skap2, Ces1c, Btbd2, Atp1b3, Ctbp1, Mpnd, Fbxw11, Sostdc1, Cfl1, Hp1bp3, Pdzk1ip1, Nudt4, Suclg1, Slc48a1, Akt1, Hsd11b2, Cisd3, Macrod1,
Zfp36l1, Anxa5, Ndrg1, Psma1, Dstn, Glmp, Wbp2, Snw1, Map4k3, Ddit4l, Ybx1, Atp1b1, Osgin1, Rpl29, Ppp2r1b, Nherf1, Ndufs7, Dhrs11, Acta2, Crtap, Cd74, Pccb, Dennd5a, Plcg1, Wsb2,
Sdcbp, Rpl10, Aldh3a2, Hnrnpk, Tcp1, Klc1, Pttg1ip

Gene set: Gadopentetate Dimeglumine-125 mg/kg in Saline-Rat-Kidney-1d
